Organism: Homo sapiens
Source: CM4AI KOLF21J CRISPRi Gene Perturbation Atlas, Harmonizome

Up-regulated genes (200):
ABCG4, ABHD18, ACSM5, ADAM2, ADAM21, AIRE, AKAIN1, ALDH3A1, AP1S1, APOL3, ARV1, ATOH8, AVPR1A, C17orf113, C19orf53, C1GALT1C1L, CARNS1, CD274, CD93, CDC27, CDCP2, CDH17, CDK5R2, CDKN1C, CHTF8,
CIDEC, CINP, CLIP4, CNTF, CNTNAP4, CSF1R, CXCL14, DCLRE1A, DIO3, DIRAS2, DNAJC7, DOLPP1, DUOXA1, DUSP5, EIF4A1, EIF4E3, ERVV-2, EZHIP, F8, FAM151A, FBXO39, FCER1G, FGF10, FGFBP1, FIBIN,
FOLH1, GABRA4, GALR3, GATA5, GBA3, GET4, GFAP, GGTA1, GH2, GIMAP2, GIT2, GLRA3, GOLGA8O, GPC5, GPR85, GPRC5D, GRAP2, GRIN1, HACD2, HAX1, HIPK1, HMGCLL1, HPGDS, HSPE1, HTR3E,
HYAL1, IGFL3, IL27, INTS10, ITGA8, KCNA2, KCNJ9, KIF22, KLF2, KLHL33, LIMS3, LINGO2, LITAFD, LOC124901449, LORICRIN, LRRC1, LRRC71, LTB4R2, LYVE1, MAEL, MAGEL2, MAGIX, MBIP, MICU3, MOSPD3,
MRAP, MRM2, MRPS21, MRTO4, MS4A2, MS4A6E, NAA10, NANOG, NCF4, NEDD9, NIM1K, NLRP5, NPR3, NSA2, NTS, NUFIP1, NUTM2A, NXNL1, OASL, OLIG2, OR51B5, OR5A1, OR5P2, OTOP1, PABPC1L2B,
PBOV1, PCDHAC2, PCDHGA2, PCDHGB3, PEAK3, PGLYRP2, PHOSPHO1, PIK3C2G, PIRT, PIWIL3, PLPPR2, PNMA8B, POTEF, POU2F2, PRPH, PRTN3, PSG5, PTP4A1, PTTG1, RAET1G, RAG2, RAN, RASAL3, RBM8A, RCAN2,
RFX6, RGS4, RNF224, RPL36A, RPL38, S100A1, SAA4, SAMSN1, SCN10A, SDR9C7, SETD4, SETSIP, SH3BP1, SIX6, SMIM22, SMYD1, SQOR, STARD10, SUMF2, SYCP1, SYPL1, SYT15, SYTL4, TACO1, TAF11L11,
TAGAP, TARM1, TAS2R10, TESC, TM2D2, TMC2, TMCO2, TMEM119, TMEM141, TMEM52B, TNFAIP8L2-SCNM1, TNFSF10, TPP2, TRIM34, TTR, UGT2A1, UROC1, USP48, VAPA, VCX3B, WDR38, WNT16, ZNF263, ZNF446, ZNF474

Silenced gene: TDRD10
